Gene set: PPP4R2
Species: Homo sapiens
Database: Harmonizome dataset CM4AI KOLF21J CRISPRi Gene Perturbation Atlas
Description: protein phosphatase 4, regulatory subunit 2.  (NCBI Entrez Gene Database, 151987)
Set type: gene perturbation
Association: gene-gene perturbation associations by differential expression of gene A following perturbation of gene B
Measurement: gene expression by RNA-seq

Increased expression (251):
CARD18 FAM86B2 ALPK2 PECAM1 CA6 CXCL2 TMEM217 SPNS2 OXCT2 CPB1 FABP12 MEIKIN GABRA3 HSD3B7 FAM180A SDR9C7 PTX3 TMEM176A PON1 PCDHB9 TNFSF15 CYP4A11 LRRC52 AIFM3 SLC16A8
ADAT3 LRRC61 NR4A3 CLCF1 SGCA FGF6 PCDHGA12 SOST TWIST1 PITX2 TMEM52B NPC1L1 SPINT4 STAP1 GIMAP2 BRICD5 MUC22 ATOH7 MPO SP6 LDHC ITIH2 NMUR1 SLC22A7 SLC22A6
GPAT2 LOXL4 INHBA SPMIP10 GPR34 MYH4 APOBEC3G COL3A1 IFIT1B BDKRB2 FOXC2 OR52E5 KCND3 OR1R1 OR10AG1 GPX5 SEPTIN14 ZC3H11C PNMA6F IRF2-DT SPMIP3 CFAP276 ODAPH DUSP29 MSANTD5
MINAR2 TENT5C IRAG2 ARHGAP15 TARM1 DAO DSG1 PCDHB10 PCDHB12 PCDHA2 CAPN14 LIPK FPR3 GJA4 GJA3 XPNPEP2 MAG AXDND1 UTS2 CCR8 PIWIL3 SLC12A3 IFNL1 CREB3L3 SH3TC2
HSPB6 NR1I3 MEOX2 MEOX1 CFAP74 OXER1 WFDC5 GNA15 PTPN22 MYF6 GFI1B ARL13A LRRC43 FNDC9 FAIM2 CCDC154 A3GALT2 PCDHGB2 MBOAT4 TPPP2 DCAF12L2 GDPD3 BLID TBPL2 CYP2R1
UTS2B KCNA6 PRM1 NPFFR1 TREH IL21R CDHR4 GABRR3 PLEKHN1 TEKT2 COL17A1 CXCR6 PPP1R14C SLC22A24 SFRP4 C20orf144 CEBPE KLK7 EDN2 CPO AGAP2 TMEM215 KCNH4 SERPINB3 GRAPL
POU4F1 REEP1 ERVV-2 APBB1IP ZBED6 CCNA1 PPP1R27 CIB3 OPN1SW TGM2 NELL1 GALNTL5 VMO1 SMPD1 SMPD3 CLCNKB BCAS1 GABRD CTSS PSG8 BOLL PDCD1 RGS8 PRSS53 RAPGEF4
SERPIND1 GPR61 PRR15L ACKR3 FAM25A SCN3A CSDC2 DEFB134 RBBP8NL DDX6 CORO1B ARHGAP21 CRYBA1 C22orf23 C3 IKBIP TRAF2 FNBP1L ARHGAP11A HDAC2 PCDHB11 SLC10A6 LAPTM4B ABCA7 TSPAN3
ELOVL5 KAT6B WWC3 NAT2 ZBTB17 C1orf167 AQP3 KCNN4 MEGF8 HEATR3 PJA1 LRRC28 SUSD6 SPDYE2 CHAC1 FYCO1 DACH2 CRYBG1 CSTB TPRKB HGSNAT CSTPP1 ZNF296 SMOX NFYB
SDC2 MORF4L2 KIF21A CNTN2 TNFRSF8 KIF9 TDP1 RAB5C RBM14 GART NTPCR TTLL7 MBIP KANSL2 YES1 B4GALT1 SCYL1 COL14A1 ETNK1 FAT3 DNPH1 GRK4 MACO1 AURKAIP1 SOBP
CDK9

Decreased expression (109):
- GNRHR (gonadotropin releasing hormone receptor)
- RNF43 (ring finger protein 43)
- GSTM2 (glutathione S-transferase mu 2)
- SGPP2 (sphingosine-1-phosphate phosphatase 2)
- RAB40A (RAB40A, member RAS oncogene family)
- HGF (hepatocyte growth factor)
- SLC6A1 (solute carrier family 6 member 1)
- IL4I1 (interleukin 4 induced 1)
- TMPRSS11D (transmembrane serine protease 11D)
- GOLGA6D (golgin A6 family member D)
- COL8A1 (collagen type VIII alpha 1 chain)
- C11orf86 (chromosome 11 open reading frame 86)
- TTBK1 (tau tubulin kinase 1)
- SPAG6 (sperm associated antigen 6)
- PPP4R2 (protein phosphatase 4 regulatory subunit 2)
- SLC25A29 (solute carrier family 25 member 29)
- C2orf80 (chromosome 2 open reading frame 80)
- SFTPD (surfactant protein D)
- ZNF792 (zinc finger protein 792)
- KIAA2012 (KIAA2012)
- ZMYND10 (zinc finger MYND-type containing 10)
- NCR3LG1 (natural killer cell cytotoxicity receptor 3 ligand 1)
- FER1L6 (fer-1 like family member 6)
- SERINC2 (serine incorporator 2)
- SCUBE2 (signal peptide, CUB domain and EGF like domain containing 2)
- CHST15 (carbohydrate sulfotransferase 15)
- FERMT3 (FERM domain containing kindlin 3)
- PEX11G (peroxisomal biogenesis factor 11 gamma)
- MATCAP2 (microtubule associated tyrosine carboxypeptidase 2)
- PLCD1 (phospholipase C delta 1)
- PFN2 (profilin 2)
- KCNA7 (potassium voltage-gated channel subfamily A member 7)
- ZBTB7B (zinc finger and BTB domain containing 7B)
- NOX3 (NADPH oxidase 3)
- PCDHGA9 (protocadherin gamma subfamily A, 9)
- OTOA (otoancorin)
- ABCA9 (ATP binding cassette subfamily A member 9)
- CNTN3 (contactin 3)
- C1orf216 (chromosome 1 open reading frame 216)
- MUC19 (mucin 19, oligomeric (gene/pseudogene))
- CRHR2 (corticotropin releasing hormone receptor 2)
- PLSCR2 (phospholipid scramblase 2)
- UBE2Z (ubiquitin conjugating enzyme E2 Z)
- TNFRSF25 (TNF receptor superfamily member 25)
- TRIM41 (tripartite motif containing 41)
- BRME1 (break repair meiotic recombinase recruitment factor 1)
- TXLNG (taxilin gamma)
- ATAD2 (ATPase family AAA domain containing 2)
- PSMC3IP (PSMC3 interacting protein)
- GANAB (glucosidase II alpha subunit)
- NYAP1 (neuronal tyrosine phosphorylated phosphoinositide-3-kinase adaptor 1)
- RPS6KL1 (ribosomal protein S6 kinase like 1)
- OSBPL3 (oxysterol binding protein like 3)
- UBFD1 (ubiquitin family domain containing 1)
- ORMDL2 (ORMDL sphingolipid biosynthesis regulator 2)
- FKTN (fukutin)
- ADAM28 (ADAM metallopeptidase domain 28)
- RIPK4 (receptor interacting serine/threonine kinase 4)
- PKD2L2 (polycystin 2 like 2, transient receptor potential cation channel)
- RABGAP1 (RAB GTPase activating protein 1)
- HLTF (helicase like transcription factor)
- ADD2 (adducin 2)
- CCNB1 (cyclin B1)
- RNF214 (ring finger protein 214)
- BCCIP (BRCA2 and CDKN1A interacting protein)
- ABHD13 (abhydrolase domain containing 13)
- BRMS1L (BRMS1 like transcriptional repressor)
- ZFP90 (ZFP90 zinc finger protein)
- APOM (apolipoprotein M)
- RFX7 (regulatory factor X7)
- CFAP161 (cilia and flagella associated protein 161)
- CDH1 (cadherin 1)
- OR2F1 (olfactory receptor family 2 subfamily F member 1)
- DCAF12L1 (DDB1 and CUL4 associated factor 12 like 1)
- NLRC4 (NLR family CARD domain containing 4)
- JAM3 (junctional adhesion molecule 3)
- KEAP1 (kelch like ECH associated protein 1)
- SLC35H1 (solute carrier family 35 member H1)
- PPP3R1 (protein phosphatase 3 regulatory subunit B, alpha)
- CTSL (cathepsin L)
- BLZF1 (basic leucine zipper nuclear factor 1)
- ABRAXAS2 (abraxas 2, BRISC complex subunit)
- PARG (poly(ADP-ribose) glycohydrolase)
- SCX (scleraxis bHLH transcription factor)
- FLRT1 (fibronectin leucine rich transmembrane protein 1)
- NIPAL2 (NIPA like domain containing 2)
- LYG1 (lysozyme g1)
- WSCD2 (WSC domain sialate O sulfotransferase 2)
- KLF12 (KLF transcription factor 12)
- PSIP1 (PC4 and SRSF1 interacting protein 1)
- EAPP (E2F associated phosphoprotein)
- ITGA9 (integrin subunit alpha 9)
- RAB30 (RAB30, member RAS oncogene family)
- CDKN2AIP (CDKN2A interacting protein)
- CKAP2 (cytoskeleton associated protein 2)
- CCDC22 (CCC complex scaffolding subunit CCDC22)
- UGP2 (UDP-glucose pyrophosphorylase 2)
- TEF (TEF transcription factor, PAR bZIP family member)
- ZBTB11 (zinc finger and BTB domain containing 11)
- COPG1 (coat protein complex I subunit gamma 1)
- GPR160 (G protein-coupled receptor 160)
- PRIM2 (DNA primase subunit 2)
- DPF1 (double PHD fingers 1)
- NDRG4 (NDRG family member 4)
- HSPA8 (heat shock protein family A (Hsp70) member 8)
- KLRG2 (killer cell lectin like receptor G2)
- RAB22A (RAB22A, member RAS oncogene family)
- ARL4D (ARF like GTPase 4D)
- EIF3J (eukaryotic translation initiation factor 3 subunit J)
